AA-64-WG29_1uM
Homo sapiens, Harmonizome dataset NIBR DRUG-seq U2OS MoA Box Gene Expression Profiles

Dose=1uM, Cgs-27023, Matrix metalloproteinase inhibitor;MMP-9 (Gelatinase B) Inhibitors;Angiogenesis Inhibitors;MMP-8 (Neutrophil Collagenase) Inhibitors;MMP-2 (Gelatinase A) Inhibitors targeting MMP2, MMP8, MMP9, MMP14, MMP16, MMP11, MMP15, MMP17, MMP19, MMP23A, MMP20, MMP27, MMP28, MMP21 (Novartis, 446504)

Link: https://pubchem.ncbi.nlm.nih.gov/compound/446504
Set type: drug perturbation
Association: gene-drug perturbation associations by differential expression of gene following drug perturbation
Measurement: gene expression by RNA-seq

Increased expression (2):
- RPS28 (ribosomal protein S28)
- RPLP2 (ribosomal protein lateral stalk subunit P2)
